Organism: Rattus norvegicus
Source: Enrichr library DrugMatrix
Set type: genes differentially expressed in rat or human cells and tissues after a compound
Resource: https://ntp.niehs.nih.gov/drugmatrix/

Up-regulated or higher (318):
Ldha Vps25 Selenbp1 Myh9 Pgap6 Tmem176a Rasa3 Lbr Ssr2 Pias1 Tmem256 Lgals3bp Cdr2 Tacr1 Dapk1 Vsir Hipk1 Akt2 Cdc42 Cggbp1 Med1 Lcn2 Minpp1 Fcna Atp5mc3
Med25 Atp2b1 Eif2s2 Exosc5 Tp53 Cs Arf4 Gabarap Alox5ap Id3 Pnp Ptpn7 Rps11 Hmox1 Mmp2 Fth1 Canx Mybl2 S100a4 Ddx1 Fbxw11 Fcgr1a Mob2 Bri3 Tmem14c
Hp Atp5mc1 Rhoa Atp5f1d Rpl12 Ccdc80 LOC366772 Fermt3 Lgals3 Pabir1 Micos10 Zfhx4 Srgn Rps10 Dnajc9 Grn Rnf10 Ddx6 Tspan8 Gda Ezh1 Arl6ip5 Prdx1 Rab27a Vps51
Gbe1 C1qc Btg2 Tyrobp Cfl1 Gadd45a Selenof Ppp1cb Hmgb2 Cnot8 Cd74 Akt1 Taldo1 Mrps24 Ppm1a Ca2 Ttyh3 Tmem223 Ubr4 Unc119 Dohh Hk1 Rpia RT1-DMa Prdx2
Psmd3 Usp5 Rab8b Mgst1 Rac1 Pnpla2 Cdc25b Tmcc2 Ttc1 Pck2 Nfe2 Hopx Psme1 Copb2 Vcam1 Rps15 Maf1 Pcsk7 Rpl10 Inhbe Mpp1 Mdc1 Nedd4l Tpt1 Hprt1
Bsg Slu7 Selenop Rhog Plbd1 Prdx4 Trappc1 Gsta2 Ppp2ca Ca3 Rpl6 Ctla2a Anxa1 Odc1 Alox15 Glod5 Gdi2 Ucp2 Kcna2 Ywhah Clk3 Tubb5 Arf5 Ppp1r9b Puf60
Gtpbp2 Gpnmb Trir Ahcy Ceacam1 Lamtor1 Srrm1 Srm Rpsa Sars1 Map2k1 Ifit1 Pglyrp1 Ghdc Hemgn Tagln2 C1qb Baat Cxcl12 Eif4ebp1 Chd4 Nxt1 RGD1563521 Tfrc Abtb1
Slc25a3 Mrps23 Bckdk Acaa2 P4hb Gldc Ppp1r18 Pdia3 Nptxr Ldhal1 Irf7 Popdc2 Adgre5 Sec11a Fos Dnase1l3 Pgk1 Hrg Npm1 Stmp1 Csrp1 Fech Csde1 Sft2d1 Ncln
Psma1 Etf1 Tln1 Degs1 Gypc Klf7 Cma1 Hmga2 Slc66a2 Shisa5 Trim28 Kifc1 Pcna Cotl1 Smco4 Hspa5 Mgat1 Usp7 Tubb4b Lage3 Srsf5 Ethe1 Adora3 RT1-Da Ybx3
Notch2 Cyb5a RT1-DMb Asns Brd2 Dusp2 Slpi Nipsnap3a Fn3k Srsf11 Hcfc1r1 Eif5 Tsc22d1 Creg1 Khk Capn15 Mbd3 Msrb1 Tprg1l Pklr Ppp4r3a Fabp4 Skap2 Dusp7 Sec11c
Tsc22d4 Smox Prpsap2 Oxsr1 Mag Top1 Furin Rheb Wbp2 Dnajc3 Swi5 Snw1 Chst10 Cd37 Eif2s1 Fzd5 Ibsp Isyna1 Pycard Rpl10a Faap24 Grk2 Dclre1a Prph Akr1a1
Ctbp1 C1qa Mmp9 Cbfb Ube2b Dhrs11 Mpst Mylk2 Psma4 Cox5a Zfp36 Srrm2 Ncapd2 Atosb Bcas2 Limd2 Oas1k Ndufb10 Banf1 Rrp7a Tuba1b Ly86 Lrg1 Cnppd1 Rgr
Atp5mc2 Mrps5 Fmnl3 Kat2b Sdf4 Papss1 Tpm4 S100a9 Cd63 Txnip Ccl6 Arap1 Sdf2l1 Nkg7 Slc40a1 H2ax Dennd5a Pecr

Down-regulated or lower (282):
Acta1, Acta2, Adprs, Akap17a, Alad, Alas2, Amfr, Anapc11, Angel2, Ap2m1, Arhgdib, Arhgef18, Arid2, Arl2bp, Arl5c, Asb6, Asb8, Atg101, Atg12, Atp6ap2, Atp6v0b, B3GNT1, Baz1b, Blk, Bloc1s2,
Bpgm, Brpf1, Bzw1, Carhsp1, Casp2, Ccdc22, Ccni, Cd53, Cdca8, Cdip1, Cdk1, Cdk11bl1, Cdkn2c, Cep85, Cerk, Chd3, Chordc1, Churc1, Ciapin1, Cib1, Cic, Cisd1, Ckm, Clk4, Cmss1,
Cnot10, Cnot9, Cnp, Col1a1, Cops4, Coq7, Cr1l, Cxxc5, Cyb561a3, Ddx27, Dennd4b, Dennd6a, Dhx16, Dhx38, Dnajc15, Dnpep, Dot1l, Dync1li2, Ece1, Eef1g, Eif3h, Eif4a1, Elp2, Emb, Emg1,
Eri1, Ewsr1, Exosc7, Fam120a, Fam174a, Fam98a, Fancd2, Fbl, Fbxw5, Fcnb, Fem1b, Fgl2, Fibp, Fip1l1, Flna, Fundc1, Git2, Glul, Gmfg, Gpbp1, Gpsm3, Gripap1, Gstp1, H1f0, H2az2,
Haus4, Haus7, Hbs1l, Hip1r, Hmbs, Hmgb1, Hmgn1, Hmgn3, Hnrnpk, Hnrnpm, Hypk, Igfbp5, Ints13, Irf9, Itm2c, Itpa, Jak3, Klc1, Klc2, Laptm5, Lcp2, Lgals1, Lig4, LOC312678, LOC685548,
Lsm14a, Lsm5, Luc7l2, Lyl1, Lypla2, Macroh2a1, Mavs, Mfn2, Mgmt, Mif, Mmp14, Mphosph8, Mrpl28, Mrps35, Msl2, Mta2, Mtarc2, Mthfd2, Myl11, Ncaph2, Ncoa1, Ndufa3, Ndufa5, Ndufaf8, Ndufb7,
Ndufb8, Nedd4, Nedd8, Nid2, Nme1, Nnt, Nsun2, Nudt16l1, Nufip1, Numa1, Nup107, Nup210, Ola1, Osbpl9, Osgep, Ostf1, Otud4, Pacc1, Park7, Pdlim1, Phb2, Pik3cd, Plac8, Pld2, Pmpca,
Polr1h, Polr2g, Pqbp1, Prg2, Prkd2, Prpf4b, Prps1, Prr13, Psmb3, Psmb4, Psmd2, Psme4, Ptp4a3, Ptpn6, Pts, Pum3, Racgap1, Ralgps2, Ran, Rassf5, Rbbp7, Rbm17, Rbm39, Rbm8a, Rfc1,
Rfc2, RGD1561181, Rnpep, Rnps1, Rpl21, Rpl23, Rpl29, Rpl32, Rpl35a, Rps17, Rps19, Rps20, Rps3a, Rps5, Rps6, Rps7-ps20, Rps8, Rsad2, Rsl1d1, Rsrc2, Saal1, Sae1, Samm50, Sap18, Sec23b,
Selenoh, Serbp1, Sert1, Sf3b2, Sfpq, Smarcc1, Snrpb, Snrpel1, Son, Sparc, Spns1, Srsf3, Stk38, Stmn1, Sub1, Sugp2, Sumo3, Syvn1, Tap1, Tardbp, Tcf19, Tcp1, Tgoln2, Thap3, Thoc5,
Tlnrd1, Tmed9, Tmem134, Tmem50a, Tnc, Tnni2, Trappc13, Trappc2, Trim35, Uba2, Ube2f, Ube2j2, Ubl3, Upf3b, Uqcrh, Urod, Usp3, Vdac2, Vdac3, Vim, Vps4a, Vps72, Wdr1, Xpo1, Xpo7,
Ythdf1, Zdhhc16, Zfand6, Zfp219, Zfp330, Zfp868, Zmat2

Set: Noscapine-570 mg/kg in CMC-Rat-Bone marrow-1d
